Organism: Homo sapiens
Source: Enrichr library RNAseq Automatic GEO Signatures Human
Set type: genes differentially expressed between conditions of a GEO RNA-seq study

Up-regulated or higher (250):
ABAT, ACAP3, ADGRL3, AFDN, AMOTL2, ANK2, ANTXR1, AP000769.1, APC, APLP1, ARHGAP21, ARNT2, ASXL1, ATN1, ATP1A3, ATP9A, ATXN7L3B, AUTS2, B4GALNT4, BCL7A, BTG1, BTG2, C14orf132, C1orf198, CADM4,
CAMSAP1, CCN1, CCN2, CD47, CDH2, CDH6, CELSR2, CEMIP2, CERK, CHD3, CHD9, CKB, CLIP1, COL2A1, CRISPLD1, CSRNP2, CSRNP3, CTNND2, CXCR4, CYTH2, DAZAP2, DCHS1, DCX, DDR1, DENND5B,
DMXL2, DNAJA1, DPYSL4, DPYSL5, DTX4, DUSP4, DUSP6, DYNLL2, EFNB2, EGR1, ELAVL3, ENC1, EPHA2, EPHB2, EVL, FABP7, FAT1, FEZ1, FRMD4A, FXYD6, FYN, FZD3, GDF11, GFRA1, GLI3,
GNG2, GNG4, GPM6A, GPM6B, GPR161, GREB1, HECTD4, HIP1R, HIPK2, HMGN2, ID4, IGDCC3, IGFBP5, INA, IPO9, IRF2BP2, JAG1, JAM2, KALRN, KIDINS220, KIF1B, KIF21A, KIF21B, KIF5C, KLHL42,
LAMA1, LBR, LCOR, LIFR, LIMCH1, LPIN2, LRP2, LYPD1, MACROH2A1, MACROH2A2, MAGED1, MAP1B, MAP2, MARCHF6, MARCKS, MARCKSL1, MCF2L, MEX3A, MID1, MLLT11, MSI1, MT-CYB, MTCL2, MVB12B, MYO1B,
NAV1, NCALD, NCAM1, NCAN, NCOA6, NEFM, NELL2, NEO1, NES, NIN, NOL4L, NOVA1, NRCAM, NREP, NRP2, NTN1, NUAK2, ODC1, PALLD, PBX1, PCBP4, PCDH19, PCDHB5, PCDHGB7, PDE4B,
PHC2, PHF2, PIK3C2B, PIK3R3, PKIA, PLEKHG2, PLEKHO1, PLXNB2, PNMA1, PON2, POU2F2, PREX1, PRTG, PSD3, PTBP2, PTCH1, PTP4A1, PTPRD, PTPRZ1, RAB31, RAI1, RASSF2, RGMA, RGMB, RHOBTB3,
RING1, RPS6KA2, RUFY3, SACS, SALL1, SCD5, SDC2, SEMA5B, SEPTIN11, SEPTIN3, SETBP1, SFPQ, SHROOM3, SIPA1L2, SLC25A25, SLC2A1, SLC35E2B, SLC39A6, SLC4A8, SLIT1, SMARCC2, SOCS2, SORBS2, SOX11, SPARC,
SPRED1, SPRY1, SPRY2, SPTBN2, SRGAP1, SRGAP3, SRSF6, ST6GALNAC5, STMN2, STMN3, SYT11, TAGLN3, TANC2, TCF12, TET3, TGFBR1, THBS1, THBS3, TIMP2, TLE4, TMEM47, TMSB15A, TMTC2, TNFRSF10B, TNRC18,
TP53INP1, TRIB2, TRIM2, TSPAN18, TSPAN3, TSPYL4, TTC28, TTC3, TTYH1, TUBA1A, TUBB3, TYMS, UBE2E3, UBTF, UHRF1, VANGL2, VEZF1, VIM, VPS37B, XPR1, ZFHX3, ZFTA, ZMIZ1, ZNF664, ZSWIM6

Down-regulated or lower (250):
ETS1, VASH2, SLC25A5, ACLY, CCT4, RPS18, P4HA1, HSD17B12, HSPA5, PDP2, C1QBP, DEPDC1, EPCAM, FDFT1, HMGA1, DHCR7, TKT, MYSM1, MTHFD1, MFGE8, MTRNR2L1, PKM, CGNL1, NME2, H1-0,
MTHFD2, TAGLN2, CD24, ACSS2, PRDX6, LAMB1, PLK1, PIF1, LDHA, USP44, SMS, AURKA, DPYSL3, USP9X, HSP90B1, PDLIM1, ABHD12B, IFITM3, MYH9, NAP1L3, PYGL, VCL, RPL39L, ENPP1, RABGAP1L,
MDN1, HYCC1, ACACA, LTA4H, HLA-A, SORL1, CTSC, VLDLR, PRDX1, HK2, HHLA1, POLR1D, LRRK1, NLN, GABRP, LIN28A, FRAS1, CMTM4, USO1, PMAIP1, RPS27A, PDIA3, CD164, PHGDH, HK1,
ALDH3A2, LRPPRC, PAIP2B, EIF2AK4, GABRB3, AP1S2, SLC16A1, BUB1B, TPM2, NSD1, GPC4, PTMA, PAK1, JARID2, FGF13, VASP, TRIM71, CALB1, TUBA1C, DDX21, ZNF217, PHC1, HSPA4, PABPC1, DLGAP5,
KDR, PTPN14, NAMPT, FGFR2, ABCC1, SACM1L, RRAS2, RRBP1, STARD4, CAPN1, ASNS, SACK1D, HSPD1, PAWR, SLC39A10, ZBTB44, RBPMS, RPL12, CALR, SEC24D, GPR176, SERINC5, SLC1A5, ALDOA, SND1,
MVD, HSPA8, DCP2, FXR1, ZIC2, IDH1, HLA-C, EIF4A2, LAPTM4A, SET, TPD52, ENO1, TSSC2, LGR4, C1GALT1, SLC7A3, USP28, FAM157A, SERPINE2, FOXN3, PGAM1, HSD17B4, CDC20, COL18A1, UGP2,
SCGB3A2, CDCA7L, FBL, BNIP3, TUNAR, EIF3E, PIM2, LRBA, TERF1, COL1A1, SLC2A3, DPPA4, INSIG1, FAM162A, PRPS1, MGST1, DIAPH2, EIF5A, ATXN3, RAB3B, PGK1, SCD, FZD5, IMPDH2, ACAT2,
ITPR3, CEBPZ, GPI, LAMA5, CRTAP, PATJ, IQGAP1, GCNT2, CECR2, ANKRD27, PRKAB2, CLN8, FN1, APP, SALL4, CBS, SERBP1, PGM1, CKS2, AHCY, TOMM7, ARID3B, SHC1, PODXL, ZNF589,
MAL2, DNMT3B, WASF2, MSMO1, FKBP4, F11R, ACSL4, LAPTM4B, TPI1, KIF20A, PMM2, BUB1, EIF2S3, ATP1A1, LMAN1, YBX3, CCT8, GFPT1, SKIL, GPC6, DSG2, SEPHS1, LDB2, ARHGAP19, RBPJ,
FSTL1, AASS, SERPINH1, STK26, ANXA2, CAD, PDIA6, CCSAP, SLC6A6, GFPT2, CDH3, HPS3, CD2AP, HJURP, TMEM63A, TAF1D, GJA1, MAN2A1, NPM1, FLNB, MMS19, HSP90AB1, PDIA4, ALPL, ATIC

Gene list: Parthenogenic Stem Da Progenitors GSE52912 1
Study: GSE52912
